Organism: Homo sapiens
Source: Enrichr library LINCS L1000 Chem Pert
Set type: genes differentially expressed after treatment with a drug or compound
Resource: https://clue.io/

Up-regulated or higher (36):
ABCA5, ABCA6, AKAP10, AKR1C1, APEH, APOE, ASS1, ATF5, BACE2, BAX, C2, CACYBP, CAPZB, CCDC144A, CCNA2, CD6, CUL4B, CYP2A7, DAG1, DECR2, DHRS12, DNAH3, DSG2, FLNA, FXYD5,
GAPDH, GYG2, KIT, PHGDH, PLS1, RETREG2, RNH1, SGF29, STK10, TJP1, TMCO1

Down-regulated or lower (17):
ZFAND5, CCNB2, HS3ST3A1, DTNA, BTBD8, MYO1F, GYPA, ASGR1, TUBB6, CGA, ZNF10, SH3BP5, IMPDH1, REEP4, KRT8P12, TM4SF1, BAHCC1

Set: CPC008 HT29 6H-BRD-K48654774-10.0
